Organism: Homo sapiens
Source: Harmonizome dataset LINCS L1000 CMAP CRISPR Knockout Consensus Signatures
Set type: gene perturbation
Association: gene-gene associations by differential expression of gene A following perturbation of gene B
Measurement: gene expression by L1000 assay

Increased expression (250):
PCNA AKR1C3 RPS4Y1 AKR1C2 AKR1C1 LRIG1 MEIS1 EIF1AY NACC2 ADAM9 COL1A2 PHACTR2 KIF14 CXCL11 ALDH1A1 KDM5D LGR4 TYMS CEP55 MSLN KCTD14 ZMIZ1 GPX3 SFRP1 RERE
ELP1 CASP10 ALDH3A2 CP PLN GBP1 KIF5B DAPK1 ADGRL2 MS4A4A SNX7 WT1 AGPAT5 C1QB NPTN ALDH3A1 SNX5 SVIL ATP2A2 AKR1B10 WFDC2 SERPINA1 TRIM22 LGALS3BP GAS1
WWTR1 FGL2 CXCL9 TNS3 DPYSL3 CTSH C1QA PAXIP1 MUC16 ZBED2 DDX3Y CES1 RPIA GPX2 SELENOP FZD6 ASPM RARRES2 MCM6 NNT CA9 LRRC17 MS4A6A YME1L1 ALOX5AP
CCNA2 MYH11 EMC2 ACD NOTCH2 PCYOX1 ABCD3 SNRPB CKM KMT5B KIF11 PLOD2 CCL20 KIF1B IPO5 ASXL2 UTRN BUB1B IDO1 PBX1 PLPP3 CXCL10 GAB2 STK26 KCTD12
LRP12 RTN3 VSIG4 CHD7 RRBP1 SEPHS1 CREB3L2 KPNA3 CLIC5 SPAG1 MYOF MAD2L1 HOXB2 FERMT1 PCLAF CELF2 COL3A1 POLE2 TAGLN SNHG14 HIPK3 GINS1 RAB2A STAT1 DIXDC1
FOLR1 FGG TNNC1 HACD3 SPIN1 ATXN7 HSPA14 ZWINT FNDC3B ESF1 SPRY1 TNS1 CAVIN1 SRSF1 PGC MBOAT7 CBX1 RANBP1 CLIP3 NCAPD3 MCM10 HNRNPA3 FBN1 TIA1 MTMR11
SAMSN1 PBX3 MACF1 MYO5C ALDH18A1 EIF4G1 BMPR1A ANXA3 GLUL MYH10 FANCL HP DCBLD2 SCARA3 HELLS RESF1 AFP SUN1 ICMT ENC1 TOR1AIP1 TNNT1 GSAP SCD NOVA1
ADNP BHLHE41 TASOR2 NOP56 ZNF589 DIP2C KRCC1 SLC24A3 NPM3 CD46 NECTIN3 USP9Y TTN RARRES1 MFAP5 SETBP1 FLI1 HERC1 TMEM14A GLS DPYSL2 NCK1 TCF7L2 GATA6 FCER1G
ME2 RPS6KA5 EPB41L2 COL4A6 PITRM1 PRC1 SUCLG2 PDSS1 ATP11B NCOA2 NBPF10 GCLM PARD3 SEPTIN10 PMS1 FIS1 CENPF ARMCX2 AGT SUCLA2 GIMAP4 GINS2 TOP2B EGFR DDX42
ANP32E PDZD2 TFDP1 SPARC CTSC SKIC3 DMXL2 SYNJ2 CHD9 SGCB SLC27A2 MECOM RPS6KA3 IGF2BP3 SACS RIN2 SPART AKT1 SNX1 E2F2 CALML4 FAM168B BTBD3 EPS8L2 ITGA7

Decreased expression (249):
GNAS, CA2, GRB7, ATF3, AQP3, PRAME, FABP4, DDIT3, IFI6, DNAJC12, XIC, G0S2, LCP1, CDC42, CHAC1, MKNK2, CXCL8, SCGB2A2, PROM1, CDKN1A, CXCL14, H2AC6, BAMBI, CRABP2, MFAP3L,
STK10, TFPI2, S100A7, TSPAN13, PDCD4, RUNX3, HOXC6, CDH1, ARNT2, TUBB2A, UPP1, ASS1, BEX3, SLC38A2, GAL, LEF1, CXCL12, GREM1, FKBP11, HOXC10, PLPPR4, KRT14, UGT2B28, EEF1A2, SRPRB,
CTH, BAG3, CCR7, IL7R, NRN1, DDIT4, PPBP, CEMIP, FOXG1, SPON2, SERPINB5, ASNS, MAL, ITM2C, IGFBP2, SARS1, DUSP5, JOSD1, SLC7A5, S100A8, ISG20, SELL, MAP1LC3B, R3HDM4, SNHG32,
DNAJB9, CNPY3, CHIC2, DMTF1, LTF, EIF5A, PGAP3, KRT10, TMED9, SLC1A1, HES1, RPL36, PAX5, PFDN5, TCF7, S100A2, HEY1, MS4A1, PRR13, BANP, TWIST1, VEGFA, RNF187, KRT7, PITPNC1,
TAGLN2, ATP5MC2, HSPB1, GNG11, CTNNAL1, CTSW, YARS1, KLF6, RELB, BUD31, GATM, DAXX, FSCN1, CRABP1, RPL26L1, ALDH5A1, WARS1, MMP9, MPC1, PTGES, LINC00623, ID3, IL1RN, MAGEA1, TOB1,
PLIN2, ADM, NDE1, RCAN1, GSTM3, TUBB2B, SERPINE2, GABARAPL1, VIM, CIAO3, SERF2, SP110, TNC, LZTFL1, CPM, ISG15, NTRK2, TRIB3, BAALC, NELFE, PF4, GUCY1A1, IER2, MAGEA3, RFNG,
CD52, PRSS8, PLK1, JUNB, IL13RA2, CDC42SE1, RAB13, TFAP2C, ATG3, CD79A, S100A10, MMP11, TPP1, GTPBP2, OSBPL8, GARS1, SPCS3, VAMP8, PCLO, F12, KRT17, ADIRF, MCUR1, SEMA5A, CLTB,
EFHD1, TAC1, THBD, PRKACB, BCAS1, GSTZ1, ATP6V1F, STK17A, KLF2, HTRA2, BASP1, SH3BGRL3, CLDN4, GARRE1, NEU1, TNFAIP1, HINT1, BUD23, DNAJC1, AP2S1, RGS3, P2RX5, RAP1B, EIF3I, STC2,
TFF1, TMEM45A, IL6, MCAM, CRIP1, UGT2B15, MARCKSL1, BLNK, KRT19, HMOX1, GPRC5A, C1orf115, RPS14P3, SYNGR2, COL11A1, ALCAM, MRPS18B, XPOT, CLDN7, GPM6B, DNAJB1, ACKR1, ATP5F1E, BCL3, SPRY4,
FKBP4, TRAF4, SH3BGR, LAMP5, RGS16, DKK1, KLRB1, DNAJC7, PLEK2, ZNF281, TSC22D2, CDKN1C, SEPTIN6, NPY1R, GADD45A, ADAM12, EMC3, TBX3, UXT, IFT20, KRT16, STMN2, CXADR, PLAU

Gene set: GBP3
guanylate binding protein 3. This gene encodes a member of the guanylate-binding protein (GBP) family. GBPs specifically bind guanine nucleotides (GMP, GDP, and GTP) and contain two of the three consensus motifs found in typical GTP-binding proteins. The encoded protein interacts with a member of the germinal center kinase family. [provided by RefSeq, Jul 2008] (NCBI Entrez Gene Database, 2635)
Link: https://ncbi.nlm.nih.gov/gene/2635
